CPC006 HCC515 24H-BRD-K53903639-80.0
Homo sapiens, Enrichr library LINCS L1000 Chem Pert

Set type: genes differentially expressed after treatment with a drug or compound
Resource: https://clue.io/

Up-regulated or higher (56):
ABI2 ACAA2 AGK ALDH4A1 ANK1 ARHGAP26 ARIH1 ARSD ASB6 ATP13A1 ATP2C1 ATP6V0A1 ATXN2L AZGP1 CA4 CAPN10 CAST CCDC92 CDC14B CDC20 CLCA2 CNPPD1 COCH DCAF11 DDX27
DPT DUSP3 ENDOU EPHX2 FERMT2 FZR1 HDAC6 HES1 HS3ST1 IER3 IGSF3 ITPR1 KCNA3 KCNC3 KDM4A KLHL26 KRT31 LINC01565 MAPKAPK2 NEU2 NOS3 NVL PGM1 PROM1 PRUNE1
SNX6 TAX1BP1 TEDC2 TIMP3 VAV3 WFDC8

Down-regulated or lower (8):
CCNH ZBTB35 TUBB6 ENTREP3 GRIK1 DENR NRG1 POLD4
